BRD-K18316646
Homo sapiens, Harmonizome dataset LINCS L1000 CMAP Chemical Perturbation Consensus Signatures

Set type: small molecule perturbation
Association: gene-small molecule associations by differential expression of gene following small molecule perturbation
Measurement: gene expression by L1000 assay

Increased expression (295):
SCCPDH, MCTP1, SERTAD3, RPL19, VPS53, GNG13, CD63, APOBEC1, ADRM1, TNIP2, GGT5, CEP112, SLC25A38, BTG2-DT, PECR, H2BC14, ETFA, HMGB3, STK25, H2BC3, LONRF3, ASPSCR1, ICAM1, PDK2, TRIM48,
HOXA5, MDM4, PTMA, SAP30BP, CD72, PIK3IP1, ABLIM3, FAM114A1, SNF8, PCBP2, MSRA, BMX, STRA6, TCN2, HMGA2, EMCN, PLIN2, ZMYND8, CLTA, COL9A3, BDH1, NOP53, SFTPB, TRAF1, FMO4,
CCL2, KIAA0319L, MAP3K12, MCOLN3, ATG7, KPNA6, PSMD1, CSF2RB, RPL36AL, CLEC1A, FN3KRP, CBLN1, NSUN5, CNNM2, P2RX4, NPVF, ANKRD40, PLD1, PHIP, MYO1C, SEPTIN4, GRPR, RENBP, OR7C2, SPTBN5,
SUSD5, HNRNPA1, MAN2B2, CNR2, PPP1R12B, TNFSF10, CDK16, PRR14L, HS1BP3, APOE, ZNF550, HJURP, PPME1, INCENP, HAO2, PIK3C2B, FAM13A, ZIC4, PFN1, F2RL2, DNPEP, TMEM176A, FOXN2, GNAT3, GPR143,
ZNF385D, MT4, EDEM2, OR7C1, GIMAP5, PCDHGB5, MAGED2, PLP2, NDUFA10, NFE2L3, RASSF1, HEXA, PSMB6, RPL38, COMMD9, TGM2, ACE, GRM4, ABL2, IKBKE, TNFRSF10D, SLC47A1, FRZB, MXD4, DCAF1,
TNS3, SNRPF, DAPK2, HPGDS, SLC75A1, RGS11, PPM1H, KMO, SYNGR2, TRADD, SPOP, TMEM140, ACVR2B-AS1, GJA4, PAFAH2, ANAPC15, ANGPTL7, MYLIP, FBXW10B, MPL, HLA-DQA1, UGT2B28, ALDH1A1, HOXB2, ZKSCAN8,
PSMC4, CEACAM6, BMP6, JADE1, PTEN, MINDY1, SLC5A4, LAX1, RACK1, HYI, CRTAM, RAB40B, DCP1A, EEF1A1, CST6, CHMP2A, NIPSNAP3B, GPR31, NKAIN1, TCIRG1, KCNMB4, DIPK2B, TSPAN9, M6PR, TFF3,
SF3A3, TMEM144, KIF3B, DNAJC10, FYCO1, NCDN, STOML2, MPZ, RPS6KA6, TMEM258, HOXB5, DNAJB2, CLN6, PLEKHO2, NXPE3, P2RY14, GABRA4, LIMS1, SAMM50, PYCARD, LENEP, RPL13P5, PUM1, CYP27A1, GPLD1,
CD207, TBX5, RBMS2, LUZP4, HOXB7, ZNF154, TYRP1, TPCN1, RELB, CD163, NFKB1, WRNIP1, EIF2B4, PRODH, CDCP1, ZNF76, SERPINB9, STX4, ABCB11, MYL6, BIRC3, POM121L2, CYP2B6, WSCD2, KIF5A,
NALF2, GLRA1, GOLGA1, DENND2D, ECHDC3, PEF1, SLC2A4RG, SCN1B, HYDIN, ZNF638, TMEM120B, KLF8, STYXL1, CACNA1I, CNGB3, LGALS8, MYCT1, HAUS5, RNF185, CERS6, RPL23AP32, PSMC5, KLRK1, LGALS9, TMEM222,
SERPINB6, CS, COL19A1, MAPK13, PRAF2, GBA3, GH1, PLOD1, FOXK2, NQO2, NAP1L1, HLA-DQB2, GIGYF2, UBR4, CPED1, HILPDA, DGKE, TAPBPL, ANAPC5, TLE3, UBAP2L, NAGA, CYP26A1, TMEM39B, PDS5A,
TNFSF18, DNMT1, SNRPA, WDR6, OGFOD1, ISG20, ATP5MC2, LAS1L, TRPM3, SLC25A42, SLC9A7, TAS2R7, SPINT2, TPX2, EIF4B, PIGG, PTPRB, SMPDL3B, C2CD3, KLHL3

Decreased expression (261):
PPIA, SMC4, CCN5, HOXD3, MROH7, AGGF1, POU3F4, NAA50, SYNDIG1, ZNF177, GAS1, IL1A, CREB1, GOSR1, TSPYL5, ZNF350, DNAH17, USP20, KDELR2, USP1, KLK2, CFL1, HOXD10, INS, COLQ,
DUSP9, DMXL1, PDE9A, ZZZ3, AFG2B, CRYBG2, TMSB10, STK3, CCN4, ZDHHC13, RMI1, PDIA5, LGR4, MKKS, SMCO4, VAMP7, TMEM47, HOXD11, NLRP3, RDH11, CETN3, PRKD1, VGLL3, ASIC4, SERPINB13,
ARHGEF18, IL36A, SYCP1, RAD9A, RPS18, WT1, WNT5A, RASGRP2, DNTT, MAP2, RAB3GAP1, LRRC15, TTYH1, FAM30A, FNDC8, ATMIN, SEPTIN7, SLC30A5, RPL21, GPSM2, CSNK1G3, AFDN-DT, GFPT1, KRT24, TMEM38B,
PHLDA2, LCP1, OBI1, MYNN, GIPR, TMED7, WFDC8, CORT, CTBS, DSC2, ATP6V0B, SLC16A7, CELA2A, RGS14, PPP1R1A, DECR1, FIP1L1, AKAP4, SRPK2, WWOX, KLK3, SIM2, TEX30, NPY, CHTOP,
ANPEP, ACVR2A, NKX6-1, CHMP2B, SEC23B, NLGN4X, CLINT1, SLC25A32, CLSPN, MEPE, SOX15, CPA1, TREM1, TGM1, C1GALT1, PDZRN3, SST, PRMT3, ZKSCAN7, SPON1, DZANK1, PDHA2, PNLIP, AGFG2, PAGE4,
SLC6A2, RPS23, SMCHD1, WWC2, TMPRSS2, MACIR, H2AC6, TRIM5, UPK1B, ODC1, EIF4G3, CSTF3, KRTAP1-1, CCDC134, PANK2, CTRC, PKNOX1, IAPP, MAPK1IP1L, NR1D2, ACTR2, B4GALT2, PDGFRA, NUDT11, TCF21,
ADAM8, CADM1, MACROH2A2, S100A4, ECM2, JAG1, TMEM50A, INPP1, ATRN, FER, HAS1, G0S2, SNAI2, TSSK1B, MEIS2, INTS3, CDH11, DPYSL3, ELP4, RAB23, ZNF14, ASTE1, PUS3, LCMT2, DOCK4,
LCOR, GMNN, HAS2, HOXA1, PPAT, BMPR1A, JTB, PPY, PRMT2IP, UBE2E1, ATP6V1A, HNMT, TMX1, ADAMTS5, NEK4, ACTL6A, RBL1, CAAP1, ARHGAP6, MAP9, PDXK, ZFP37, B3GAT1, TRIB2, MAPKBP1,
TSC22D4, IPO5, DHRS2, NEK7, XIAP, TMA16, ZNF432, SHISAL1, EHF, FKBP14, PIWIL2, COL5A1, TRAPPC13, TTR, NSUN3, CALB1, OR2H1, CRISP2, WLS, MDFI, MASP1, PHF7, TMEM100, LMO7, PDS5B,
QTRT2, ZNF185, ENTREP2, MAP4K5, RPL39L, GNG4, GRK6, MFAP3, WWTR1, NUMB, ANKRD2, IRF4, MXRA7, ACP3, FGF7, COMP, MMD, RNF138, CASP7, PDE10A, PDGFB, FRS3, BAHD1, MFAP5, PAPPA,
MAST3, MED20, VCAN, MED7, TONSL, TMEM165, THBS2, B4GALT4, TPST1, PRRC1, SEC24D
